# CRCGN009_HEPG2_24H:E15

Organism: Homo sapiens
Source: Harmonizome dataset Carcinogenome Chemical Perturbation Carcinogenicity Signatures
Set type: small molecule perturbation
Association: gene-small molecule perturbation associations by differential expression of gene following small molecule perturbation
Measurement: gene expression by L1000 assay

clotrimazole 5.14 um perturbation at 24 h in HEPG2 (Carcinogenome)

Increased expression (25):
- LCN2 (lipocalin 2)
- MYLK (myosin light chain kinase)
- SMARCD2 (SWI/SNF related BAF chromatin remodeling complex subunit D2)
- TAC4 (tachykinin precursor 4)
- CBR3 (carbonyl reductase 3)
- RPP38 (ribonuclease P/MRP subunit p38)
- CHMP6 (charged multivesicular body protein 6)
- C2CD2 (C2 calcium dependent domain containing 2)
- CYCS (cytochrome c, somatic)
- MINDY1 (MINDY lysine 48 deubiquitinase 1)
- MAP7 (microtubule associated protein 7)
- ABHD6 (abhydrolase domain containing 6, acylglycerol lipase)
- ATP11B (ATPase phospholipid transporting 11B (putative))
- TXNL4B (thioredoxin like 4B)
- KCNK1 (potassium two pore domain channel subfamily K member 1)
- RAB11FIP1 (RAB11 family interacting protein 1)
- ALAS1 (5'-aminolevulinate synthase 1)
- TIAM1 (TIAM Rac1 associated GEF 1)
- STK10 (serine/threonine kinase 10)
- HEBP1 (heme binding protein 1)
- HERC6 (HECT and RLD domain containing E3 ubiquitin protein ligase family member 6)
- EPN2 (epsin 2)
- ADGRE5 (adhesion G protein-coupled receptor E5)
- SRC (SRC proto-oncogene, non-receptor tyrosine kinase)
- ZNF589 (zinc finger protein 589)

Decreased expression (19):
IARS2, ADI1, HMGCS1, TRIB3, LDHD, SMNDC1, PCNA, PSRC1, NRIP1, CCNB2, TLR4, WASHC4, AKAP8, SNX11, OXA1L, TM9SF2, LAP3, ZW10, EIF5
